# CDT1

Organism: Homo sapiens
Source: Harmonizome dataset CM4AI KOLF21J CRISPRi Gene Perturbation Atlas
Set type: gene perturbation
Association: gene-gene perturbation associations by differential expression of gene A following perturbation of gene B
Measurement: gene expression by RNA-seq

chromatin licensing and DNA replication factor 1. The protein encoded by this gene is involved in the formation of the pre-replication complex that is necessary for DNA replication. The encoded protein can bind geminin, which prevents replication and may function to prevent this protein from initiating replication at inappropriate origins. Phosphorylation of this protein by cyclin A-dependent kinases results in degradation of the protein. [provided by RefSeq, Mar 2011] (NCBI Entrez Gene Database, 81620)

Increased expression (223):
PDE6C, CCL5, LRRC55, BGLAP, CSMD3, SSTR5, FCRL5, TGFB3, C11orf86, TRIM72, SLC9C2, VDR, RNPS1, TOMM20L, RASL10A, CHADL, CDH9, PI15, ACTG2, SDR9C7, OR2A42, BTLA, NOXO1, HES4, BRINP3,
THRSP, GMNC, S100A3, PTGS1, BMP8B, SPHK1, CYP27B1, SCAI, TNFSF4, ITIH6, CHRNA10, NUDT18, TRIM47, MEIKIN, CA7, C3orf22, PCDH8, ZNF556, CACNB1, METTL25, SLCO1B1, CIC, RLN1, FABP12, FGF8,
FAM240C, DUSP8, SMLR1, ASB9, RPN1, ARL14EPL, GATA2, POU2F3, CCDC42, WDR93, IL16, RHCE, CLDN16, ROPN1L, RPS21-DT, LOC124902694, SMIM43, VXN, CFAP100, CFAP119, CCDC198, PLAAT4, SEPTIN5, ACP3, BEST2,
TMEM119, PANX2, CLDN2, PTPRB, PCDHA6, LOC390937, DDX43, CPNE5, KLF11, GPR6, PLVAP, GAPDHS, CATSPER3, FAM178B, NOXA1, BLNK, C7orf57, PRR18, TBX6, ESR1, SH3TC2, RSPH14, TLR7, NPNT, ELF4,
SOST, TTLL11, PCDHGA1, BCO1, SSC5D, LRRK2, RHBDL1, ZNF841, SAMD5, EPHA10, STIM2, HLA-DOB, DRD2, FIBIN, ATP6V1E2, ZDHHC11B, PIH1D2, DPRX, CLRN1, KLK13, GOLGA6C, HPX, SULT2A1, SH2D4B, CLEC4G,
SMIM47, NT5DC4, ABLIM2, SLC22A2, CCNA1, PCSK4, WNT4, GOLGA8N, CCDC178, ZNF112, SIDT1, ITGA8, TSPAN16, MMAA, ADAP1, SCUBE2, CHST13, KLHDC8A, NT5C1B, ADGRD2, CISH, CDH26, RIBC2, EFCC1, MSMP,
CDC20B, GRM2, DISP2, CFAP221, RTN4RL1, TRPM1, TRPM8, LAMP3, KCNJ13, AQP10, PLEKHH2, TGM1, MMP12, GH2, CHTF8, R3HDML, IQSEC3, EPSTI1, C5orf46, ASCL3, NFE2, GALNT8, POPDC2, JPH2, CMPK2,
CHRFAM7A, NTSR1, CMTM2, OR3A2, TMEM132D, POU3F2, ZNF703, AKR1B15, MAPK11, KIF17, SF1, NPY5R, ANKRD45, PPP1R42, PLCE1, EEIG2, EXOSC3, CEP85, AVEN, PPM1D, SMAGP, DUT, TARS2, MEGF9, NEMF,
DLEC1, TMEM240, SIX4, NPY1R, NSRP1, LIN9, PGD, DHX33, SERPING1, CERS1, DGKA, IRF2BPL, PSMB10, RAD54L, IFITM1, IL34, PIGS, PHYHIP, TMEM268, TRMT11, AP2B1, PLD3, KNOP1

Decreased expression (102):
KDM6B, XAB2, ERMAP, ZNF543, AHR, KLF15, C4orf33, CD83, INPP5K, DEPDC7, ZNF461, ROGDI, TTLL6, FBXO8, ZNF79, MRI1, CAMTA2, TIGD7, C6orf47, RABL2A, MYOZ1, GPR153, NEMP2, MTNR1A, BMP4,
ZNF383, NBPF20, POMC, TACSTD2, FAM161B, AOAH, LEF1, ODAD4, FOXB1, OXTR, ZBTB41, NOD2, TTC21A, PDZD7, SLC16A13, SACK1E, STARD5, H2BC11, HORMAD2, C1QTNF12, ZBTB46, BAHCC1, BMI1, STAB2, LSMEM2,
DACT2, FBXO48, ATP2B2, AZU1, GOLGA6B, SULT2B1, ADORA2A, SHISA3, KCND1, UBXN11, NBPF14, ZNF296, DGAT2, HJV, KCNJ10, KIF6, PRPF3, CAMKMT, NHSL1, KCTD9, GFM1, SOWAHC, ZNF33B, USP8, FOXN2,
CD59, OSCAR, SLIT1, ZBTB37, PHAX, SNX7, PLAC9, KEL, ZNF439, CLSTN2, WDR43, CLSTN1, RIOK2, DTD1, ANKAR, PDS5A, PDZD8, ABHD17A, EML1, SLC7A6, DDRGK1, PPIF, S100PBP, FAM162B, ADORA2B,
CAND1, IKZF5
